# CPC012 HT29 6H-BRD-K12168891-10.0

Organism: Homo sapiens
Source: Enrichr library LINCS L1000 Chem Pert
Set type: genes differentially expressed after treatment with a drug or compound
Resource: https://clue.io/

Up-regulated or higher (24):
- MDN1 (midasin AAA ATPase 1)
- IGFALS (insulin like growth factor binding protein acid labile subunit)
- MT1G (metallothionein 1G)
- KLK13 (kallikrein related peptidase 13)
- IREB2 (iron responsive element binding protein 2)
- LILRA5 (leukocyte immunoglobulin like receptor A5)
- NTRK2 (neurotrophic receptor tyrosine kinase 2)
- IGF2R (insulin like growth factor 2 receptor)
- NPAS1 (neuronal PAS domain protein 1)
- APOOL (apolipoprotein O like)
- KRT5 (keratin 5)
- MTMR7 (myotubularin related protein 7)
- NBR1 (NBR1 autophagy cargo receptor)
- APOE (apolipoprotein E)
- EID1 (EP300 interacting inhibitor of differentiation 1)
- NCR3 (natural cytotoxicity triggering receptor 3)
- ZNF329 (zinc finger protein 329)
- GAP43 (growth associated protein 43)
- MAP2K2 (mitogen-activated protein kinase kinase 2)
- MEIS3P1 (Meis homeobox 3 pseudogene 1)
- ASS1 (argininosuccinate synthase 1)
- CFLAR (CASP8 and FADD like apoptosis regulator)
- NPM1 (nucleophosmin 1)
- ASAP2 (ArfGAP with SH3 domain, ankyrin repeat and PH domain 2)

Down-regulated or lower (5):
- ARFIP1 (ARF interacting protein 1)
- DLG3 (discs large MAGUK scaffold protein 3)
- HLTF (helicase like transcription factor)
- IKBKE (inhibitor of nuclear factor kappa B kinase subunit epsilon)
- TARBP1 (tRNA guanosine 2 -O-methyltransferase TARBP1)
